Organism: Homo sapiens
Source: Enrichr library FANTOM6 lncRNA KD DEGs
Set type: genes differentially expressed after knockdown, knockout, mutation or overexpression of the named gene
Resource: https://fantom.gsc.riken.jp/6/

Up-regulated or higher (676):
ABCA5, ABCA7, ABCC5, ABHD18, ABL2, ACAD10, ACCS, ACOT11, ACTN1-DT, ADAM33, ADAMTS13, ADAMTS6, ADAMTS7, ADAMTS9-AS2, ADAMTSL1, ADAMTSL4-AS1, ADAP2, ADAT2, ADCK1, ADCK5, ADCY4, ADGRL1-AS1, AFG1L, AGPAT4, AHI1,
AHSA2P, AKAP13, AKAP9, ALDH1A2, ALG6, ALMS1, ALOX12-AS1, ANKAR, ANKRD10, ANKRD12, ANKRD36, ANKRD36B, ANKRD36C, ANKRD42-DT, ANKRD44, ANKZF1, ANXA2R-AS1, AP1G2, AP5Z1, APOLD1, ARHGAP24, ARHGAP42, ARHGEF28, ASB16-AS1, ASH1L-AS1,
ATAD2B, ATG7, ATP6V0A1, ATXN1, ATXN7L1, BAZ2B, BCAS3, BICRA, BMS1P4, BNC2, BRD10, BTBD19, C12orf75-AS1, C1orf220, C1RL-AS1, C2CD5, C3orf52, CACNA1A, CACNA1C-IT2, CAPN10-DT, CASP8AP2, CBLB, CBLN3, CCDC102B, CCDC14,
CCDC142, CCDC144A, CCDC144BP, CCDC150, CCDC159, CCDC18, CCDC180, CCDC183-AS1, CCDC57, CCDC66, CCDC7, CCDC9B, CCN2, CCNL1, CCNT2, CCT6A2P, CCT6A3P, CD274, CDIN1, CDK5RAP3, CDK6, CDKL3, CDKN2B-AS1, CENATAC, CENPC,
CEP112, CEP128, CEP295, CEP83, CEP85L, CEP95, CFAP44, CFAP69, CIDEA, CKMT2-AS1, CLASP1, CLASRP, CLCN6, CLDN22, CLEC2D, CLHC1, CLK4, CLSTN3, CLUHP3, CNTROB, COG7, COL24A1, COL27A1, COL4A5, CORO6,
CORO7, CORO7-PAM16, COX10-DT, CPEB3, CPLANE1, CREB5, CROCCP2, CSAD, CSMD2, CSPP1, CSTF3-DT, CTC-338M12.4, CTC1, DANT2, DBF4B, DCLK2, DCP2, DDX60L, DGLUCY, DHX34, DHX35, DICER1-AS1, DLEU2, DMTF1, DNA2,
DNASE1, DOP1A, DPF3, DPY19L2, DUSP1, DYNC2H1, DYNLT2, DZIP1L, DZIP3, EEPD1, EFCAB7, EGR1, ELL, ELMOD3, EME2, EOLA1-DT, EOLA2-DT, EP400P1, ERAP2, ERCC6L2, ERV3-1, ERV3-1-ZNF117, EXOG, FAM120B, FAM156B,
FANCL, FASTKD1, FBXL2, FBXL9P, FCHSD1, FER, FER1L5, FHIP1B, FIRRE, FNBP4, FOS, FRMD6-AS2, FRY, FSD1L, FSIP2-AS2, FTX, GABRE, GARRE1, GAS6-DT, GBA1LP, GLIS3, GLMN, GLUD1P3, GMDS-DT, GNAS-AS1,
GNG8, GOLGA8A, GOLGA8B, GORAB, GPATCH2, GPC6, GPCPD1, GPR132, GPR157, GPR173, GRIA1, GRIA3, GRIK5, GRIN2D, GUSBP1, GUSBP2, HCG27, HCP5, HDAC4, HDAC9, HECW1, HELB, HEMK1, HLA-L, HMBOX1,
HMGA2, HOTAIR, HOXA3, HOXA6, HSD17B7P2, HSF4, HSPBAP1, HYCC2, IER2, IFFO1, IFT172, IHO1, IL15, IMMP2L, INTS6L, INTU, IQCB1, IQGAP3, ISL2, JAK2, JARID2, JMJD7, JMJD7-PLA2G4B, KANSL1, KANTR,
KCNT2, KDM4C, KDM6A, KHDC4, KIAA1755, KIF17, KIF26B, KIRREL3, KLF12, KLF2, KLHL28, KNTC1, KYAT1, L3MBTL1, LDB2, LENG8, LENG8-AS1, LETMD1, LINC-PINT, LINC00106, LINC00174, LINC00472, LINC00578, LINC00680, LINC01237,
LINC01265, LINC01278, LINC01572, LINC01776, LINC01812, LINC02210, LINC02535, LINC02615, LINC03009, LINS1, LOC100505555, LOC100505715, LOC100996437, LOC100996660, LOC101929710, LOC105372522, LOC105378663, LOC124900254, LOC339685, LOC374443, LOC441666, LOC644656, LOC652276, LPIN3, LRIG2,
LRRC37A3, LRRC37B, LSAMP, MAGI1, MAGI2, MAGI3, MALAT1, MAN2C1, MAP3K14, MBD5, MBL1P, MCTP2, MDM4, MED23, MEF2C-AS1, MEG3, METTL15, MFSD8, MIAT, MICAL1, MICU3, MIR181A2HG, MIR199A1, MIR222, MIR381HG,
MIR924HG, MIR99AHG, MIRLET7A2, MLH3, MOK, MON2, MOV10L1, MRNIP, MRPS31P5, MSH5, MSH5-SAPCD1, MTATP6P1, MTATP8P1, MTBP, MTCO2P12, MTCO3P12, MTF2, MTMR11, MTMR9LP, MTND1P23, MTND2P28, MTND5P11, MTND6P22, MTND6P4, MTRF1,
MYSM1, MZF1, N4BP2L2, NAA16, NAALADL2, NABP1, NBEA, NBEAL1, NEAT1, NEK11, NEU3, NEXN-AS1, NFAT5, NICN1, NINL, NKTR, NLGN4Y, NLRC5, NPIPB2, NPIPB5, NR2F2-AS1, NSUN4, NSUN5P1, NT5DC4, NTF3,
NUDT16-DT, OBSCN, OLMALINC, OPHN1, OSBPL7, PABPC1L, PAN2, PAN3, PAPOLG, PAPPA, PARAIL, PARD3B, PARP10, PASK, PAX3, PCCA, PCF11, PCGF3-AS1, PDE1C, PDE4B, PDE7A, PDE7B, PDPR2P, PDXDC2P, PDXDC2P-NPIPB14P,
PDXP-DT, PGLS-DT, PHACTR1, PIBF1, PIF1, PIGL, PILRB, PIPOX, PITX1-AS1, PKD1, PLA2G4B, PLA2G6, PLEKHA5, PLEKHM1, PLS3-AS1, PLXNB3, PMS1, PMS2CL, PMS2P3, PNISR, POLG2, POLK, POLM, POLQ, POLR1HASP,
POLR2J2, PPP1R12B, PPT2, PPT2-EGFL8, PRDX6-AS1, PRH1-TAS2R14, PRICKLE2, PRKD1, PRKG1, PRKN, PRPF38B, PRPF39, PRPF40B, PRR4, PRRT2, PTBP2, PTGIR, PTGR2, PTPRG, PVT1, RAB33B-AS1, RAD51B, RADIL, RANBP17, RAPGEF3,
RAPGEF6, RBM5, RBM6, RBMS3, RECQL5, RELCH, RFX3, RFX3-DT, RFX8, RGPD2, RGPD5, RGPD8, RNF139-DT, RNF207, RNGTT, RNPC3, RNU2-11P, RPGR, RPL23P2, RPL32P3, RPL8P5, RPRD1B, RRP7BP, RSBN1L, RSRP1,
RTEL1, RTEL1-TNFRSF6B, RTTN, RUSC1-AS1, SAMD12, SAP30L-AS1, SCAPER, SCLT1, SCN9A, SCYL3, SDCBP2-AS1, SDHAP1, SDHAP2, SDHAP3, SDHAP4, SENP7, SEPSECS, SEPTIN7P2, SFI1, SFXN2, SGIP1, SH3BGRL2, SHPRH, SHTN1, SLC16A1-AS1,
SLC22A5, SLC25A27, SLC26A6, SLC38A6, SLC60A2, SLC7A11, SLC7A5P1, SLC9A5, SMG1P1, SMG1P3, SMG1P5, SMPD4BP, SMYD3, SNHG1, SNHG12, SNHG20, SNHG22, SNHG26, SNRNP48, SOX6, SPEG, SPICE1, SPOUT1, SPRY4-AS1, SREK1,
SRGAP3, SS18L1, SSC5D, STAG3L1, STAG3L5P, STAG3L5P-PVRIG2P-PILRB, STARD13, STARD9, STK3, STK36, STX18-AS1, STX1B, SUGT1P3, SUGT1P4-STRA6LP, SUGT1P4-STRA6LP-CCDC180, SYNGAP1, SYT1, SZT2, TAF1C, TAF1D, TAGAP-AS1, TAPT1-AS1, TBC1D32, TBCK, TBP,
TCF7L2, TDG, TENM2, TEP1, TEPSIN, TET1, THADA, THUMPD2, THUMPD3-AS1, TMEM106A, TMEM147-AS1, TMEM161B, TMEM198B, TMEM39A, TMEM44, TMEM63A, TMEM67, TMEM91, TOGARAM1, TRERF1, TRIM52, TRIM66, TSEN2, TSSK3, TTC21A,
TTC21B, TTC31, TTC32, TTTY14, TXLNGY, TYW5, UBE2Q2P1, UBE2Q2P16, UBR1, UBXN11, UBXN6, UGGT2, ULK4, USP20, USP37, USP53, UTY, UVRAG, VAMP1, VIRMA-DT, VMP1, VPS13B, WARS2-AS1, WDPCP, WDR27,
WDR35, WDR73, WNK4, WRN, WSB1, WTAPP1, XAF1, XNDC1N, ZBTB20, ZBTB48, ZBTB49, ZC2HC1A, ZCWPW2, ZFC3H1, ZFPM2, ZFYVE27, ZGRF1, ZMYM1, ZNF10, ZNF107, ZNF112, ZNF132, ZNF133, ZNF154, ZNF169,
ZNF215, ZNF224, ZNF225, ZNF236, ZNF248, ZNF250, ZNF254, ZNF26, ZNF292, ZNF300, ZNF337-AS1, ZNF33B, ZNF37BP, ZNF383, ZNF404, ZNF407, ZNF419, ZNF43, ZNF430, ZNF432, ZNF471, ZNF493, ZNF518A, ZNF529-AS1, ZNF536,
ZNF557, ZNF563, ZNF567, ZNF568, ZNF578, ZNF587, ZNF587B, ZNF594-DT, ZNF596, ZNF600, ZNF674, ZNF678, ZNF680, ZNF692, ZNF75D, ZNF783, ZNF789, ZNF790, ZNF81, ZNF827, ZNF841, ZNF875, ZNF91, ZRANB3, ZSCAN23,
ZSWIM4

Down-regulated or lower (928):
ABCB10 ACSL3 ACTN4 ACTR1B ADAM15 ADD1 ADGRA2 ADI1 ADIPOR1 ADIRF ADISSP ADPRS AFG3L2 AGAP11 AGBL5 AGO1 AGPAT2 AIFM2 AK5 AKR7A2 AKT1S1 AKT2 ALDH3A2 ALDH5A1 ALG2
AMIGO3 ANPEP ANTKMT AP2A2 AP3S1 ARF3 ARF5 ARL6IP4 ARPC2 ARPC5L ARRDC4 ARSB ASB13 ATAD3A ATE1 ATP13A2 ATP1A1 ATP6V1E2 AXL B3GALT6 B3GLCT B4GALNT1 BACE2 BCAM BCAR1
BCL7B BCL7C BDH1 BEND6 BID BIN1 BLOC1S4 BLTP2 BMI1 BNIP3 BORCS6 BPNT2 BRD3OS BRD7 BRI3 BTBD2 BTBD3 BTBD6 BTBD7 C12orf75 C15orf61 C19orf47 C1orf122 C1orf216 C1orf50
C2orf68 C6orf120 C6orf47 C8orf82 CALHM6 CALM3 CAPNS1 CAPZB CARNMT1 CASKIN2 CATSPER2P1 CAVIN3 CBX2 CCDC106 CCDC137 CCDC47 CCDC8 CCDC85B CCND3 CCNE1 CCNG2 CCSER2 CD248 CD47 CDC34
CDC42EP1 CDC42EP3 CDC50A CDK2AP1 CEBPG CENPV CEP55 CERK CFAP97 CHLSN CHRAC1 CHRNA5 CHST12 CHST14 CHTF8 CIB2 CIZ1 CKAP4 CKB CLDN11 CLDN23 CLINT1 CLTB CLUH CMC4
CMTM6 CMTM7 CNIH2 CNN3 CNOT11 CNOT12 CNP COMMD7 COPRS COTL1 COX5A CPD CPLANE2 CPNE2 CPTP CRAT CREBL2 CRELD2 CRIP2 CRTC3 CTNNAL1 CTNNBIP1 CTSZ CTXN1 CXCL14
CYB561 CYB5R3 CYC1 CYP2U1 CYTH3 DAG1 DAP DAZAP1 DBNDD1 DCHS1 DCTD DCXR DDTL DDX54 DESI2 DEXI DGCR6 DGCR6L DHRSX DIAPH1 DIRAS1 DKK3 DMKN DNAJB1 DNAJB11
DNAJB2 DNAJB5 DNAJC21 DNAJC5 DNLZ DNPEP DNPH1 DNTTIP1 DPP7 DRAP1 DTD1 DUSP23 DYNC2I2 DYNLL2 E2F4 EBPL ECE1 EEF1A1 EEF1B2 EFCAB14 EFEMP2 EFHD2 EFNB2 EGLN1 EHMT2
EI24 EIF2AK4 EIF2B1 EIF4E3 EIF4EBP1 EIF4EBP2 EIF5A ELAVL1 EMC10 EMILIN2 ENDOD1 ENDOG ENTPD6 EPB41L1 ERGIC1 ERO1A ERVK3-1 ETF1 EXOSC4 EXOSC6 EXT2 FAAP20 FABP4 FADS1 FADS2
FAM120AOS FAM149A FAM162B FAM171A1 FAM171B FAM174C FAM220A FAM43A FAM50A FAM86DP FBLN2 FBXO45 FBXW2 FDX1 FECH FEZ2 FKBP10 FKBP1B FKBP4 FKBP8 FKBP9 FLOT1 FLYWCH2 FNDC10 FNDC4
FOXF2 FOXM1 FOXQ1 FOXRED2 FSCN1 FTH1P2 FZD8 GADD45GIP1 GAL GALK1 GALNS GAMT GATA2 GCSH GDE1 GFER GFPT2 GID8 GLRX5 GLTP GMEB2 GMPPB GNAI2 GNAS GNB2
GOLM1 GORASP2 GPAA1 GPC1 GPT2 GRB2 GRINA GRP GTF2E2 GTF3A GUCD1 GUK1 GUSB H1-0 H2AZ2 H3-7 H6PD HACD1 HAGH HDAC3 HDDC3 HDGF HDGFL3 HDHD5 HEBP2
HES4 HEXB HINT2 HMG20B HMGN1 HNRNPAB HNRNPL HNRNPM HOXD13 HPS6 HRAS HSD17B8 HSPA8 HTATIP2 HYAL2 ICMT IDH2 IFNGR2 IGFBP2 IGFBP4 IKBIP IL15RA IL17RA IL27RA IL6ST
IMPACT IMPDH1 INAFM1 ING2 INKA1 INPP5K INTS1 IP6K1 IPO8 IQCE IRF2BPL ISCA2 ISCU ISOC1 ITGA6 ITGB3 ITM2C ITPRIPL1 JAK1 JCAD JOSD1 JOSD2 KAT14 KCMF1 KCNG1
KCTD17 KCTD3 KCTD5 KDM1A KDM1B KIF1C KIF5B KLF3 KLHDC2 KLHL11 KLHL5 KRAS KREMEN1 KRT10 KTN1 L1CAM LAGE3 LAMC1 LAPTM4B LARP1 LARP6 LAYN LDLRAP1 LHPP LIAT1
LIMD2 LIMK1 LINC01273 LOC102723728 LOC124900469 LONRF1 LPAR3 LPGAT1 LRFN3 LRP10 LRRC42 LRRC45 LRRC59 LRRFIP1 LRWD1 LSM14A LYL1 LYSMD2 LZTS1 MACROH2A1 MAD2L2 MAF1 MAGEF1 MANF MAP2K7
MAP4K2 MARCHF2 MARCKSL1 MAZ MCAT MCUR1 MDK METRN METTL26 METTL9 MFSD6 MGRN1 MICALL1 MICOS10-NBL1 MIEN1 MIMS1 MIMS2 MIR152 MIR4653 MKNK2 MKRN1 MLEC MMP17 MOXD1 MPG
MPST MPZL1 MRAS MRGBP MRPL37 MRPL41 MRPS26 MRPS34 MSRB2 MTA2 MTCH1 MTCP1 MTDH MTERF3 MTRF1L MTURN MXRA7 MYDGF MYO1B MYO1C MYO5A MYPOP MZT2A NAAA NACA
NACAD NADK NAXE NCKAP1 NDRG1 NDUFA6-DT NDUFAF6 NDUFAF8 NDUFB10 NDUFB5 NDUFS3 NECTIN1 NENF NEO1 NFATC1 NFE2L2 NFKBIB NICOL1 NIN NINJ1 NKX2-6 NLN NMB NME4 NMT2
NOC4L NOL7 NOP14 NPB NSD3 NT5C NT5C3B NTAN1 NTHL1 NUDT3 NXPE3 NXT1 OAF ODC1 OGFR OLFM2 OLFML2A ORAI2 OSBPL10 OVCA2 P4HB PACSIN3 PAFAH1B1 PAFAH1B2 PAIP1
PARVB PCBP4 PCYT2 PDCD4 PDE4A PDE9A PDS5A PDXP PEA15 PEDS1-UBE2V1 PELI3 PET117 PEX5 PFDN2 PFN1 PGAM5 PGBD1 PGLS PHACTR2 PHLDA3 PIERCE1 PIGX PIK3R2 PIM3 PIP5K1C
PITX1 PKN1 PLA2G12A PLAC9 PLBD2 PLCL2 PLEK2 PLEKHF1 PLEKHF2 PLPP1 PLPP2 PM20D2 PODXL POGLUT3 POLE4 POLR3H PON2 POPDC3 PPP1CA PPP1CC PPP1R14B PPP1R26 PPP1R9B PPP2R5A PPP2R5D
PRADC1 PRELID1 PREX1 PRKAR2A PRKAR2B PRMT2IP PRMT6 PRNP PROS1 PRRC2A PRRX2 PRSS23 PSME3 PSMG4 PTGER3 PTGFRN PTOV1 PTP4A2 PTPMT1 PTPN11 PTPRN PTPRS PTTG1IP PXDN PYCARD
PYURF QDPR RAB15 RAB31 RAB32 RAB3IL1 RAB40B RAB4A RAB5C RACK1 RALBP1 RALY RANBP1 RAP1A RAP1B RASIP1 RASL12 RASSF3 RCAN3 RCN1 RCN2 RDH14 REEP3 REEP6 REPIN1
RER1 REST RETREG2 RETREG3 REXO1 RFK RFLNB RFTN1 RGCC RGS19 RILP RMC1 RNASET2 RNF11 RNF114 RNF126 RNF130 RNF144A RNF166 RNF187 RNF5 RNPEP RP9 RPIA RPL12P12
RPL14 RPL14P1 RPL17 RPL21 RPL21P75 RPL22L1 RPL23 RPL23A RPL23AP57 RPL24 RPL26 RPL27P4 RPL28 RPL29 RPL30 RPL31 RPL32 RPL34 RPL36A RPL36A-HNRNPH2 RPL36AP37 RPL37 RPL37A RPL39 RPL41
RPL5 RPL6 RPL6P19 RPL7A RPLP1 RPLP2 RPS12 RPS15A RPS16 RPS17 RPS18 RPS19BP1 RPS20 RPS21 RPS23 RPS24 RPS25 RPS27 RPS27A RPS27AP12 RPS29 RPS3 RPS3A RPS4X RPS4Y1
RPS5 RPS6KA4 RPS7 RPS8 RPUSD1 RRAGC RRP1B RTF1 S1PR2 S1PR3 SBF1 SCCPDH SCLY SCN1B SCN5A SCRN1 SDC3 SDF2L1 SDHAF1 SEC63 SELENON SELENOS SEMA3F SEMA7A SEPTIN11
SEPTIN5 SERP2 SERPING1 SET SF3A1 SFRP1 SGMS2 SGPP1 SHARPIN SHISA4 SIAH1 SIAH2 SIGMAR1 SIRPA SLC10A3 SLC25A15 SLC25A39 SLC25A4 SLC2A4RG SLC2A9 SLC35B2 SLC35D2 SLC35F2 SLC36A4 SLC44A2
SLC4A2 SLC52A2 SLC61A1 SLC71A1 SLC75A1 SLC7A5 SLC9A3-OT1 SLC9D1 SLX9 SMARCD1 SMARCD2 SMDT1 SMIM10L1 SMIM19 SMYD2 SNAP29 SNHG7 SNN SNORA10 SNORA21 SNORD32A SNORD35A SNRNP25 SNTA1 SNX18
SNX21 SNX3 SNX7 SNX9 SORBS3 SPATA2 SPG21 SPIN1 SPPL2A SPR SQLE SRD5A3 SREBF2 SRM SRP68 SSRP1 SSX2IP ST3GAL4 ST6GALNAC6 STK25 STRIP1 STRN4 STS STT3A-AS1 STX2
SURF4 SUSD5 SVBP SYDE1 SYNC SYNGR2 SYNGR3 TACC1 TAF10 TAF5L TARS3 TBC1D1 TBC1D10B TBC1D20 TBC1D25 TBCB TCEA2 TCIRG1 TESK1 TEX261 TFDP1 TGFBR2 THAP11 THAP4 THEM6
THOP1 TIMM50 TIMP3 TLCD3A TLE5 TLN1 TM7SF3 TMED2 TMED3 TMEM115 TMEM123 TMEM134 TMEM147 TMEM160 TMEM183A TMEM184B TMEM203 TMEM248 TMEM255B TMEM268 TMEM47 TMEM9B TMUB1 TMX4 TNIP1
TNIP2 TOMM40 TOR1A TOR1B TP53I11 TPGS1 TPGS2 TRAF4 TRAM1 TRAM2 TRAM2-AS1 TRAPPC5 TRIB3 TRIM14 TRIM44 TRIM52-AS1 TRIM7 TRIP13 TRIR TSEN15 TSEN34 TSEN54 TSKU TSPAN13 TSPAN17
TSPYL3 TSR3 TUBB1 TUSC1 TXNDC5 TXNL4A TYRO3 UBA2 UBAC1 UBE2B UBE2D1 UBE2D4 UBE2G1 UBE2I UBE2J1 UBE2S UBE2Z UBFD1 UBQLN1 UBTF UBXN2A ULK3 UNC119 UNC119B UPF1
UQCRFS1 UROS USF2 UXS1 VANGL1 VASN VDAC2 VOPP1 VPS26B VPS37B VPS37D VPS4A WASF2 WBP1 WDR5 WDTC1 WIPI1 WIPI2 XBP1 XTBD1 YIF1A YKT6 YPEL3 YWHAH ZBED1
ZBED4 ZBTB22 ZBTB4 ZBTB9 ZDHHC18 ZDHHC2 ZDHHC20 ZDHHC24 ZDHHC3 ZER1 ZFP69 ZHX1-C8orf76 ZHX3 ZNF236-DT ZNF382 ZNF395 ZNF48 ZNF511 ZNF639 ZNF664 ZNF664-RFLNA ZNF672 ZNF688 ZNF706 ZNF71
ZNF764 ZNF775 ZPR1

Gene set: ERVK3-1-ASO_G0142396_AD_07-DEGs
